USP51
Homo sapiens, CM4AI KOLF21J CRISPRi Gene Perturbation Atlas, Harmonizome

Up-regulated genes (269):
CFB, USH1G, MORN5, LARP7, TRPM5, PRR4, RHOXF2, C3orf22, MAN1A2, IKBIP, GPBAR1, FBXO43, SPINK13, NT5E, CTAGE1, SPOCK2, MYL10, PRND, PGBDF, SERPING1, LY6S, DCST1, LGALS2, BLOC1S3, BEND5,
NSG2, PAX4, TMEM62, PEAR1, C22orf31, IRF5, HES5, ADGB, UBR5, VTCN1, NUTM2E, ITIH4, ASB11, ARL14EPL, LYPD5, CRYBA1, C9, HTR2C, ZNF831, CPSF7, DNAJB13, NAT2, TEX101, CYP3A7, BEST4,
BTN1A1, PCDHGA3, NRSN1, CCDC170, SCUBE2, SLC10A1, FNDC7, LAIR1, RAB44, CD19, KIF1A, TBPL2, ZBED6, LGALS1, SCN1B, FNDC8, PNMA6A, CELF6, TTLL13, PHF7, DNAAF6, TMCO2, FCRLB, KIF19, VWA3A,
ISM2, PITX3, H3C13, SYNJ2, PRAP1, CNTN6, ISG20L2, ARID3C, MRPS17, ZDHHC13, NTHL1, ADCY9, ACSL5, ZNF888, ADAMTS15, TSPAN19, TIGD6, LDB3, ISLR, FPR2, NR4A3, FAXC, NUDT1, RASL10A, VXN,
NUTM2D, VSIG1, TPPP2, PRELP, MSC, HDIP1, PLD1, PLBD2, CAMP, CHN2, ADRA1D, PTGER3, RALGAPB, YBX3, FSD2, ACSBG1, PAGE2B, PSMD8, OC90, SELL, SPATA9, BNC1, SFTPD, MS4A8, PROP1,
ARHGEF33, BICRAL, CORO6, PRDM6, TWSG1, CD96, ACHE, GYPB, TMC8, RCBTB2, WDR93, DXO, PIWIL1, MTERF2, PHOSPHO1, GNAT3, KRTAP5-11, TGFBR3, SLC22A9, UCKL1, TCHH, TRIM10, ISL2, OR52H1, CCDC9B,
KRT222, HNF1A, IKZF3, CAPN9, UTS2, CLNK, KLHL31, PSMA8, DOK7, PTPRU, CCDC198, FGF18, PRR35, LY6G6C, DNAJB7, C2, GOLGA8R, CFAP141, OSBP, OLIG1, APOH, TNFSF9, CD101, TNS4, AVP,
TF, ZCRB1, WDR26, IFIT1B, PIDD1, MAB21L3, KLK14, H2BC1, CUEDC2, TYR, WFDC11, CALR, ATL3, CMTM5, ACER1, SHISA8, H3-7, S100A1, RAB2B, TNFRSF18, OR1C1, PKLR, ERN2, LY86, ERVFRD-1,
ADRB2, STYXL2, DOK6, ASMTL, DSG3, SLC2A9, CHRNG, OVOL3, TEX52, PI4K2B, PCDHA7, LRRC3, MEIKIN, ZNF471, CISH, SPINK9, UNC5A, DMRTC1, FOXC1, ALDH8A1, COL10A1, RPL31, ZNF132, DEGS2, TPBGL,
TEKT2, MAN2C1, ALDH3A1, MBOAT4, TDO2, DLX4, NR1I3, GNS, OLFML1, CLDN14, CEP295NL, CIDEC, RAB11FIP4, XKR3, KLC3, ANKRD2, TEX38, PRR29, MKX, ZNF208, FBXL8, CXCR5, RGS11, SPACA7, DLEC1,
SLC28A2, PPIH, KCNK3, THSD8, HSD17B1, OR2AG2, SVOP, ACTA1, C1orf105, CLCA2, NOXRED1, CCDC148, ZUP1, PCDHA8, GMNC, GPR52, GPX6, OR52E4, CS
